Organism: Homo sapiens
Source: BioGRID ORCS
Library: CP1658 custom Cas9-CRISPR KO library (Rebendenne, 2022) (CRISPRn, knockout, Cas9)
Format: Pool, positive and negative selection
Genes scored: 607
Analysis: Log2 Fold Change (L2FC)
Hit criterion: Score.1 (Z-score) > 1.96 OR Score.1 (Z-score) < -1.96
Study: Rebendenne A (2022), PMID 35879413

Hits (127):
- ACE2 (angiotensin converting enzyme 2): Z-score 12.8
- KDM1A (lysine demethylase 1A): Z-score 7.91
- TMPRSS2 (transmembrane serine protease 2): Z-score 7.23
- PRSS8 (serine protease 8): Z-score 5.81
- KMT2D (lysine methyltransferase 2D): Z-score 4.8
- MAPK14 (mitogen-activated protein kinase 14): Z-score 4.64
- HSPA5 (heat shock protein family A (Hsp70) member 5): Z-score 4.25
- RBMS1 (RNA binding motif single stranded interacting protein 1): Z-score 4.21
- ATP6V1C1 (ATPase H+ transporting V1 subunit C1): Z-score 4.1
- ARID2 (AT-rich interaction domain 2): Z-score 4.06
- AP1G1 (adaptor related protein complex 1 subunit gamma 1): Z-score 3.87
- KDF1 (keratinocyte differentiation factor 1): Z-score 3.75
- SNX27 (sorting nexin 27): Z-score 3.67
- RAD54L2 (RAD54 like 2): Z-score 3.65
- ATP8B1 (ATPase phospholipid transporting 8B1): Z-score 3.58
- RERE (arginine-glutamic acid dipeptide repeats): Z-score 3.57
- VPS39 (VPS39 subunit of HOPS complex): Z-score 3.41
- KDM6A (lysine demethylase 6A): Z-score 3.3
- SMARCA4 (SWI/SNF related BAF chromatin remodeling complex subunit ATPase 4): Z-score 3.27
- JMJD6 (jumonji domain containing 6, arginine demethylase and lysine hydroxylase): Z-score 3
- VPS35 (VPS35 retromer complex component): Z-score 2.79
- ATP6V0D1 (ATPase H+ transporting V0 subunit d1): Z-score 2.77
- ATP6V0C (ATPase H+ transporting V0 subunit c): Z-score 2.76
- JADE3 (jade family PHD finger 3): Z-score 2.7
- SYF2 (SYF2 pre-mRNA splicing factor): Z-score 2.69
- CNOT4 (CCR4-NOT transcription complex subunit 4): Z-score 2.69
- MED14 (mediator complex subunit 14): Z-score 2.66
- TEAD3 (TEA domain transcription factor 3): Z-score 2.62
- DHX38 (DEAH-box helicase 38): Z-score 2.49
- TFE3 (transcription factor binding to IGHM enhancer 3): Z-score 2.29
- LDB1 (LIM domain binding 1): Z-score 2.23
- MLLT1 (MLLT1 super elongation complex subunit): Z-score 2.19
- PYROXD1 (pyridine nucleotide-disulphide oxidoreductase domain 1): Z-score 2.14
- VPS29 (VPS29 retromer complex component): Z-score 2.13
- UFD1 (ubiquitin recognition factor in ER associated degradation 1): Z-score 2.11
- ZC3H15 (zinc finger CCCH-type containing 15): Z-score 2.07
- ATP6AP1 (ATPase H+ transporting accessory protein 1): Z-score 2.07
- ERAS (ES cell expressed Ras): Z-score 2.04
- PCGF1 (polycomb group ring finger 1): Z-score 2.01
- RALGAPA2 (Ral GTPase activating protein catalytic subunit alpha 2): Z-score 2.01
- WASHC4 (WASH complex subunit 4): Z-score 2
- PRDM4 (PR/SET domain 4): Z-score 2
- RAB14 (RAB14, member RAS oncogene family): Z-score 1.99
- VPS28 (VPS28 subunit of ESCRT-I): Z-score 1.98
- ELOA (elongin A): Z-score 1.98
- FBXO11 (F-box protein 11): Z-score 1.98
- TBCD (tubulin folding cofactor D): Z-score -1.96
- SCAP (SREBF chaperone): Z-score -1.97
- VHL (von Hippel-Lindau tumor suppressor): Z-score -1.97
- SNRNP25 (small nuclear ribonucleoprotein U11/U12 subunit 25): Z-score -2.02
- B4GALT7 (beta-1,4-galactosyltransferase 7): Z-score -2.05
- PSIP1 (PC4 and SRSF1 interacting protein 1): Z-score -2.05
- RLF (RLF zinc finger): Z-score -2.13
- POLR3K (RNA polymerase III subunit K): Z-score -2.13
- GTF2H2 (general transcription factor IIH subunit 2): Z-score -2.17
- CHD7 (chromodomain helicase DNA binding protein 7): Z-score -2.17
- SNRNP40 (small nuclear ribonucleoprotein U5 subunit 40): Z-score -2.19
- PIGV (phosphatidylinositol glycan anchor biosynthesis class V): Z-score -2.21
- VAC14 (VAC14 component of PIKFYVE complex): Z-score -2.21
- MBTPS2 (membrane bound transcription factor peptidase, site 2): Z-score -2.22
- HSD17B12 (hydroxysteroid 17-beta dehydrogenase 12): Z-score -2.28
- HSP90B1 (heat shock protein 90 beta family member 1): Z-score -2.35
- METTL14 (methyltransferase 14, N6-adenosine-methyltransferase non-catalytic subunit): Z-score -2.37
- VTA1 (vesicle trafficking 1): Z-score -2.43
- VPS52 (VPS52 subunit of GARP complex): Z-score -2.52
- PYURF (PIGY upstream open reading frame): Z-score -2.62
- MED23 (mediator complex subunit 23): Z-score -2.74
- EIPR1 (EARP complex and GARP complex interacting protein 1): Z-score -2.8
- NCAPG (non-SMC condensin I complex subunit G): Z-score -2.83
- SF1 (splicing factor 1): Z-score -2.93
- ARPC4 (actin related protein 2/3 complex subunit 4): Z-score -2.93
- EP300 (EP300 lysine acetyltransferase): Z-score -3.06
- DNAJC11 (DnaJ heat shock protein family (Hsp40) member C11): Z-score -3.14
- XRCC3 (X-ray repair cross complementing 3): Z-score -3.18
- TAF1C (TATA-box binding protein associated factor, RNA polymerase I subunit C): Z-score -3.18
- PMPCB (peptidase, mitochondrial processing subunit beta): Z-score -3.22
- TEDC1 (tubulin epsilon and delta complex 1): Z-score -3.22
- MBTPS1 (membrane bound transcription factor peptidase, site 1): Z-score -3.36
- VRK1 (VRK serine/threonine kinase 1): Z-score -3.4
- PPP1R7 (protein phosphatase 1 regulatory subunit 7): Z-score -3.41
- BPTF (bromodomain PHD finger transcription factor): Z-score -3.6
- CHORDC1 (cysteine and histidine rich domain containing 1): Z-score -3.61
- DCTN5 (dynactin subunit 5): Z-score -3.63
- NELFB (negative elongation factor complex member B): Z-score -3.67
- SNUPN (snurportin 1): Z-score -3.7
- ANKRD49 (ankyrin repeat domain 49): Z-score -4.01
- DNAAF10 (dynein axonemal assembly factor 10): Z-score -4.08
- DPY30 (dpy-30 histone methyltransferase complex regulatory subunit): Z-score -4.14
- FARS2 (phenylalanyl-tRNA synthetase 2, mitochondrial): Z-score -4.15
- UQCRC1 (ubiquinol-cytochrome c reductase core protein 1): Z-score -4.18
- SUPT20H (SPT20 homolog, SAGA complex component): Z-score -4.2
- NDUFA2 (NADH:ubiquinone oxidoreductase subunit A2): Z-score -4.44
- RTCB (RNA 2',3'-cyclic phosphate and 5'-OH ligase): Z-score -4.55
- HEMK2 (HemK methyltransferase 2, ETF1 glutamine and histone H4 lysine): Z-score -4.6
- MEN1 (menin 1): Z-score -4.65
- ADAT2 (adenosine deaminase tRNA specific 2): Z-score -4.72
- SMARCA5 (SNF2 related chromatin remodeling ATPase 5): Z-score -4.76
- DHX36 (DEAH-box helicase 36): Z-score -4.94
- HIRA (histone cell cycle regulator): Z-score -4.94
- DNLZ (DNL-type zinc finger): Z-score -5.05
- MVD (mevalonate diphosphate decarboxylase): Z-score -5.26
- GFM1 (G elongation factor mitochondrial 1): Z-score -5.28
- ASH2L (ASH2 like, histone lysine methyltransferase complex subunit): Z-score -5.31
- WARS2 (tryptophanyl tRNA synthetase 2, mitochondrial): Z-score -5.43
- DCPS (decapping enzyme, scavenger): Z-score -5.5
- BCS1L (BCS1 ubiquinol-cytochrome c reductase complex chaperone): Z-score -5.56
- PES1 (pescadillo ribosomal biogenesis factor 1): Z-score -5.57
- TOP3A (DNA topoisomerase III alpha): Z-score -5.66
- HSCB (HscB mitochondrial iron-sulfur cluster cochaperone): Z-score -5.74
- TADA1 (transcriptional adaptor 1): Z-score -5.79
- CMPK1 (cytidine/uridine monophosphate kinase 1): Z-score -5.88
- PGAM1 (phosphoglycerate mutase 1): Z-score -6.22
- VPS25 (vacuolar protein sorting 25 homolog): Z-score -6.24
- RER1 (retention in endoplasmic reticulum sorting receptor 1): Z-score -6.31
- PLSCR1 (phospholipid scramblase 1): Z-score -6.4
- PGK1 (phosphoglycerate kinase 1): Z-score -6.47
- LSM11 (LSM11, U7 small nuclear RNA associated): Z-score -6.53
- DAZAP2 (DAZ associated protein 2): Z-score -6.59
- TRNT1 (tRNA nucleotidyl transferase 1): Z-score -6.91
- DHX29 (DExH-box helicase 29): Z-score -7.01
- TRIM39-RPP21 (TRIM39-RPP21 readthrough): Z-score -7.41
- TADA2B (transcriptional adaptor 2B): Z-score -8.24
- PSTK (phosphoseryl-tRNA kinase): Z-score -8.45
- NDOR1 (NADPH dependent diflavin oxidoreductase 1): Z-score -8.72
- TAF5L (TATA-box binding protein associated factor 5 like): Z-score -8.73
- RPP21 (ribonuclease P subunit p21): Z-score -8.9
- LY6E (lymphocyte antigen 6 family member E): Z-score -10.3

Screen: Increased/decreased resistance to virus in Caco-2-ACE2, Virus: SARS-CoV-2 ( isolate BetaCoV/France/ IDF0372/2020) 0.005 MOI
A  secondary CRISPR knockout screen using a custom Cas9-CRISPR KO library (CP1658) was carried out in Caco-2-ACE2 cells overexpressing ACE2 exposed to the SARS-CoV-2 isolate BetaCoV/France/IDF0372/2020.  Secondary screens identified enriched proviral gene hits (positive scores) and depleted antiviral gene hits (negative scores) and validated the genome-wide screens.
Cells: Caco-2-ACE2 (Colonic Adenocarcinoma Cell Line)
Setup: Virus Exposure, 8 Days, Virus: SARS-CoV-2 ( isolate BetaCoV/France/ IDF0372/2020) 0.005 MOI
Phenotype: response to virus
